GSE111247 0 V 8 TEMOZOLOMIDE HUMAN
Homo sapiens, Enrichr library RummaGEO DrugPerturbations 2025

Study: GSE111247
Set type: genes differentially expressed after treatment with a drug or compound
Resource: https://rummageo.com/

Up-regulated or higher (907):
AADAT, AAMDC, ABHD17C, ABHD18, ABHD2, ABHD4, ABHD6, ABTB1, ACBD3, ACD, ACSS2, ACVR1, ACVR2A, ADAM17, ADGRE1, ADGRG1, ADIPOR1, ADM2, ADRA2C, ADRB1, AFF1, AGPAT4, AGXT, AHCYL2, AKAP13,
AKR1B10, ALDH6A1, ALG2, ANKIB1, ANTXR1, ANTXR2, AP1AR, AP5M1, APOA4, APOC1, APOC3, APOD, APOL1, ARHGAP12, ARHGAP24, ARHGAP25, ARHGAP6, ARHGAP9, ARHGEF3, ARL8B, ARLN, ARMC9, ARMCX3, ARSG, ARX,
ASAH1, ASXL3, ATF7, ATG13, ATP6AP2, ATP6V0A1, ATP6V0D2, ATP6V0E1, ATP6V1C1, ATP6V1E1, ATXN1, AZIN2, B3GNT9, B4GALT4, B4GALT5, BACH2, BAZ2B, BCAS3, BCL10, BCL11B, BDH2, BEST1, BET1L, BICRAL, BKGD,
BNIP2, BNIP3L, BPIFB2, BRIP1, BROX, BSDC1, BST2, BTBD3, BTN2A2, BTN3A1, BTN3A2, BTN3A3, C16orf54, C18orf32, C20orf202, C6orf62, C8B, C9orf72, CAB39L, CABP5, CADPS2, CALCOCO1, CALCOCO2, CALY, CANX,
CARD6, CASP5, CCDC110, CCDC125, CCDC149, CCDC191, CCDC7, CCDC71L, CCNB1IP1, CCSER2, CD164, CD2AP, CD46, CD58, CD63, CDC42EP2, CDC42EP5, CDH5, CDHR1, CDK3, CDRT4, CELF6, CEMIP, CERT1, CETN2,
CFAP36, CFAP69, CFAP73, CFLAR, CHAC1, CHD6, CHIC1, CHORDC1, CHRM3, CHST15, CIB2, CLCN3, CLCN6, CLCNKA, CLDN12, CLEC4E, CLHC1, CLIP3, CLIP4, CLN5, CLN8, CMTM3, CMTM4, CNIH3, CNOT10,
COG3, COMMD7, COPA, COPB1, COPZ2, CPB1, CRBN, CREB5, CREBL2, CSTB, CTNS, CTSA, CTSD, CTSK, CTSO, CUL7, CUX1, CYB5R1, CYBA, CYBRD1, CYP2R1, CYP51A1, DAZAP2, DCAF12, DDIT3,
DDIT4, DDIT4L, DDR2, DENND4C, DEPTOR, DERL1, DHCR7, DHRS7, DHX32, DHX40, DHX58, DIO2, DKK2, DLEC1, DLGAP4, DNAAF9, DNAH7, DNAJB12, DNAJB2, DNAJB9, DNAJC18, DNAJC3, DNAL1, DNALI1, DNASE2,
DOCK9, DOK5, DRAXIN, DRC9, DTX3, DUSP3, DUSP6, DYNC2LI1, EAF1, ECH1, EDEM1, EEF1AKMT3, EEIG1, EFCAB14, EFHC2, EFHD1, EGFL7, EIF2AK3, ENTPD4, EPB41, EPG5, EPS15, ERCC5, ERCC6, ERG28,
ERMAP, ERN1, ERO1A, ERP27, ERP29, ESCO1, ESYT2, ETNK1, ETV1, EXD2, EXTL3, FABP3, FADS2, FAM114A1, FAM221B, FAM8A1, FAM91A1, FAT1, FBLN2, FBXL20, FBXO10, FBXO38, FCHSD2, FCN3, FDPS,
FER1L6, FGF10, FGF13, FICD, FKBP11, FLRT1, FLRT3, FMNL3, FNDC4, FNIP2, FREM1, FRYL, FSTL5, FTH1, FYB1, FYCO1, GAB2, GABRG1, GALK2, GALNS, GBA1, GCC1, GCC2, GCLC, GCLM,
GFAP, GGPS1, GID4, GLDN, GLMP, GMPPA, GNB5, GNPDA1, GNS, GOLGA2, GOLGA3, GOLM2, GOLPH3, GOLPH3L, GON4L, GPAT4, GPHRB, GPNMB, GPR107, GPR108, GPR158, GPR37, GRIA1, GRINA, GRIPAP1,
GRN, GSTA4, GTPBP2, GZMK, HACE1, HCN3, HDAC5, HDAC9, HEATR5A, HEXA, HEY1, HIP1, HMBOX1, HMGCR, HMGCS1, HMGXB3, HMOX1, HOXB5, HPGD, HS1BP3, HSD17B11, HSD17B14, HSD17B7, HSDL1, HSF4,
HSPA13, HSPA5, HTR7, HYOU1, IBSP, ICAM1, IDI1, IFI35, IFIT2, IFIT3, IFNGR1, IFT20, IFT70A, IGDCC4, IGF2R, IGIP, IL17D, IL17RA, IL1A, ING4, INPP5F, INSIG1, IQUB, ISG20, ISY1-RAB43,
ITGA10, ITGA2, ITGA6, ITGB5, ITM2C, ITPRIPL2, JAK2, JRKL, JTB, KANSL1L, KCNC2, KDELR2, KDELR3, KDSR, KIAA0232, KIAA0513, KIAA1217, KIAA1671, KIF13B, KIF1A, KLF11, KLHDC1, KLHL2, KLHL38, KMT5B,
KRCC1, KRT3, KRT34, LARP6, LDLR, LEPROT, LGALS9C, LGMN, LINC02798, LIPG, LIPT1, LMBRD1, LMO2, LONRF1, LPIN1, LRIF1, LRIG1, LRIG3, LRP12, LRP6, LRRC37A3, LRRC8A, LRRC8B, LTAP1, LY96,
LYSET, LZTS3, MACO1, MAGED1, MAGED2, MAGIX, MAL2, MANBA, MANSC1, MAP1B, MAP1LC3A, MAP1LC3BP1, MARCHF8, MATN2, MCOLN3, MED28, MED31, MEIS3, MFSD1, MFSD6, MGA, MIA3, MICA, MIMS2, MINAR1,
MINDY1, MISP, MLC1, MMAA, MMAB, MMP12, MMP28, MOCS3, MOK, MOSPD2, MSANTD3, MSANTD4, MSMO1, MTHFR, MTURN, MUSK, MYO1E, N4BP2, NAGPA, NAIP, NATD1, NBDY, NBPF11, NBPF15, NBR1,
NCF2, NCK1, NDP, NDST3, NEO1, NFE2L1, NFKB2, NGRN, NHLRC3, NLRP8, NOMO2, NPAS2, NPC1, NPC2, NPHP1, NRCAM, NSMCE3, NSUN4, NTRK2, NUCB2, NUPR1, NXPE3, OCLN, OLFM1, OPHN1,
OPTN, ORAI2, ORAI3, ORMDL3, OSBP, OSBPL10, OSBPL1A, OSBPL2, OSBPL9, OSCAR, OTOA, P2RX1, P2RX4, P4HB, PANK3, PAPSS2, PARP14, PATL1, PCDHGB2, PCDHGB7, PCMTD2, PCNX2, PCP4L1, PCSK9, PCYOX1,
PDCD4, PDCL, PDIA5, PDK3, PDP2, PDPR, PDXK, PFKFB2, PGM3, PGPEP1, PHACTR4, PHF3, PHLDA1, PHOSPHO1, PHTF1, PHYH, PI4K2A, PIERCE2, PIGBOS1, PIGG, PIGV, PIK3AP1, PIK3C2A, PIK3C3, PIK3IP1,
PIKFYVE, PKDREJ, PLA1A, PLA2G12A, PLA2G4A, PLA2G4C, PLAC9, PLCD1, PLD3, PLEKHF2, PLEKHG1, PLEKHH2, PLEKHM3, PLPP3, PLPP5, PLPPR4, PLS1, PLXNC1, PMM1, PNKD, PNPLA3, POFUT2, PPP1R2, PPP2R5A, PRB2,
PRDX5, PRKCSH, PRKD2, PRKN, PRNP, PROS1, PRUNE2, PRXL2A, PSAT1, PSD3, PSEN1, PTPRD, PTPRH, PTPRJ, PTPRK, QPCTL, RAB11FIP4, RAB22A, RAB27B, RAB29, RAB31, RAB33B, RAB3GAP1, RAB5B, RAB9A,
RABGAP1, RABGEF1, RALA, RALGAPB, RAPGEF3, RASSF10, RBCK1, RBL1, RBL2, RBM41, RCAN2, RCBTB1, RCN3, REEP3, RETREG3, RFFL, RGCC, RGS6, RHOQ, RIBC1, RIMS3, RNASE4, RNF11, RNF13, RNF145,
RNF146, RNF157, RNF185, RNF187, RNF215, RNFT1, RNMT, RO60, RORA, RPN1, RPS6KA6, RPS6KC1, RRBP1, RRM2B, RSF1, RSPH3, RTN2, RTN4RL1, SARAF, SAT2, SC5D, SCAMP1, SCD, SCGB1D1, SEC16A,
SEC22A, SEC22B, SEC24D, SEC31A, SEC61A1, SECISBP2L, SEL1L, SEL1L3, SELENOI, SELENOS, SEPTIN12, SERF2, SERINC1, SERINC3, SERINC5, SERP1, SERPINI1, SETD7, SETX, SEZ6L2, SFTPA2, SGPP1, SH3D19, SH3PXD2A, SH3TC1,
SHFL, SHISA4, SIPA1L1, SKAP2, SLC12A6, SLC15A4, SLC16A13, SLC17A5, SLC1A1, SLC26A6, SLC2A10, SLC2A12, SLC2A3, SLC30A7, SLC33A1, SLC35E1, SLC35F4, SLC35H1, SLC36A1, SLC37A3, SLC38A7, SLC39A11, SLC39A6, SLC39A8, SLC40A1,
SLC41A2, SLC44A3, SLC45A4, SLC48A1, SLC49A4, SLC50A1, SLC67A2, SLC71A1, SLC7A11, SLC9A9, SLITRK6, SLU7, SMAD9, SMARCA2, SMG7, SMIM10L1, SMIM10L2B, SMPDL3A, SND1, SNPH, SNRK, SNTB1, SNX14, SNX33, SNX9,
SOAT2, SOCS1, SORCS1, SORT1, SOS2, SP100, SPART, SPATA6, SPIRE1, SPIRE2, SPPL3, SPRED2, SPRY3, SQLE, SQSTM1, SRD5A3, SRGAP1, SRGAP2B, SRPK2, SRXN1, ST3GAL1, STAM2, STARD4, STAT2, STAT5A,
STAT6, STS, STX5, STXBP1, STXBP3, SULT1C4, SUMF1, SUPT7L, SURF4, SUSD6, SV2A, SVIL, SWI5, SWT1, SYCP2, SYNM, SYNRG, SYT14, SYTL3, SYVN1, TAB3, TACC2, TAF1, TANK, TAPBP,
TAX1BP1, TBC1D19, TBC1D20, TBCEL, TBL2, TCEAL1, TCEAL6, TCN2, TCTA, TGFBR3, TGM5, TGOLN2, THEMIS2, TIGD7, TIMM10B, TINF2, TIPARP, TIRAP, TK2, TLCD1, TLCD2, TLR6, TM9SF2, TMED10, TMEM127,
TMEM131, TMEM140, TMEM150A, TMEM170B, TMEM184B, TMEM200A, TMEM214, TMEM219, TMEM248, TMEM254, TMEM260, TMEM263, TMEM35B, TMEM41B, TMEM51, TMEM54, TMEM59, TMEM59L, TMEM60, TMEM63A, TMEM63B, TMEM67, TMEM87B, TMIE, TMOD3,
TMUB2, TNFRSF14, TNFRSF21, TNRC6B, TOM1, TOPORS, TOR1B, TP53INP1, TP53INP2, TPBG, TPD52L1, TPRG1L, TPT1, TRAF6, TRAFD1, TRAM1, TRANK1, TRIB3, TRIM13, TRIM2, TRIM56, TRPC1, TSC22D3, TSPAN1, TSPAN10,
TSPAN5, TSPYL1, TSPYL2, TSTD2, TTC3, TTC34, TUT4, TVP23B, TXLNA, TXNDC11, TXNDC16, U2AF1L4, UBA7, UBC, UBE2B, UBE2H, UBE2Q1, UBE2Q2, UNC13A, UNC50, URI1, USP54, USP6NL, USP9Y, VAMP4,
VGLL4, VN1R2, VPS13C, VPS26C, VPS41, WASHC2A, WASHC2C, WASL, WBP2, WDR37, WDR44, WDR45, WDR48, WIPI1, WLS, XBP1, XIRP2, YIPF1, YIPF3, YIPF4, YIPF5, ZBED3, ZBTB41, ZC3H12C, ZCWPW2,
ZFHX3, ZFP28, ZFP69B, ZFYVE26, ZFYVE9, ZG16B, ZMAT3, ZMYND8, ZNF277, ZNF318, ZNF345, ZNF367, ZNF425, ZNF436, ZNF471, ZNF510, ZNF532, ZNF549, ZNF597, ZNF615, ZNF652, ZNF674, ZNF691, ZNF774, ZNF791,
ZNF81, ZNF846, ZNF860, ZNFX1, ZSCAN18, ZSCAN32, ZXDA

Down-regulated or lower (799):
AASS ABL1 ACBD7 ACMSD ACOT7 ACTG1 ACTN4 ACYP1 ADCY8 AHCY AHSA1 AJUBA AKAP12 AKR1B1 ALOX15 ALX4 ALYREF AMOTL1 AMOTL2 ANAPC15 ANKRD16 ANKRD23 ANKRD36B ANKRD54 ANLN
ANP32E ANXA2 AOPEP APAF1 APLN APOBEC3B ARHGAP11A ARHGEF26 ARID1A ARL3 ARL4A ARL6IP1 ARMC6 ASF1B ASPM ATAD2 ATP13A2 ATP13A4 ATP5F1B ATP5MC1 ATP5MC3 ATP5MG ATRIP AURKA AURKB
AXL BARD1 BAZ1B BCAM BCAS1 BCL2L12 BEST2 BIRC5 BMP4 BOLA3 BOP1 BRD1 BRD9 BRIP1 BSG BTN3A3 BUB1 BUB1B BYSL C1QBP C21orf58 C3orf52 C4orf46 C5 C5orf46
C8orf58 C9orf153 C9orf40 CALN1 CAPN2 CARD10 CARS2 CASC3 CBX6 CCDC50 CCDC85C CCL2 CCN2 CCNA2 CCNE1 CCNF CCNI CCSAP CD302 CD320 CDAN1 CDC20 CDC37 CDC45 CDCA2
CDCA3 CDCA4 CDCA5 CDCA8 CDH13 CDH17 CDK2 CDKN2C CDKN2D CDKN3 CDT1 CEBPA CENPA CENPE CENPF CENPH CENPM CENPO CENPX CEP128 CEP135 CEP55 CEP72 CEP85 CHAF1A
CHAF1B CHD4 CHTOP CIBAR1 CIP2A CIROP CKAP2L CKAP5 CKS1B CKS2 CLDN34 CLN6 CLPTM1L CMC1 CMC2 CNN2 CNN3 CNTROB COL18A1 COL7A1 COQ2 COQ3 CPAP CPSF7 CRLF1
CTIF CTNNAL1 CTPS1 DAPK1 DAZAP1 DBF4B DCTN3 DCTPP1 DCXR DDAH1 DDX39A DDX39B DDX51 DEK DGCR8 DHDDS DHFR DHODH DHRS3 DHX15 DHX33 DHX9 DIAPH3 DLGAP5 DNAJC5
DNAJC6 DNAJC9 DNMT1 DONSON DSG2 DTYMK DUS1L DUT E2F1 E2F2 E2F8 ECT2 EDN1 EED EEF1D EEF1G EFCAB11 EHD4 EIF2B5 EIF3B EIF4A1 EIF4A3 EIF4H EIF5AL1 ELAC2
ELAVL1 ELMO3 ELOC EMC8 ENO1 ENO3 EPB41L2 EPS8 ERC2 ERCC2 ERCC6L ERI1 ESCO2 ESPL1 EWSR1 EXOSC10 EXOSC5 EXT2 EZH2 EZR FAF1 FAH FAM110A FAM111B FAM120A
FAM20C FAM216A FANCA FANCE FANCG FANCI FASTKD4 FBF1 FBL FBN2 FBXO43 FIRRM FKBP4 FKBPL FLNB FOXM1 FOXS1 FRMD3 FSCN1 FSTL3 FTSJ1 FUBP1 FUNDC2 FUT9 GAPDH
GBP2 GDI1 GFRA1 GIMD1 GINS1 GLIPR2 GLP2R GLRB GPR39 GPRIN2 GPSM1 GPSM2 GRK2 GRK6 GRPEL1 GRWD1 GSE1 GTF3A GTSE1 GUSB H1-5 H2AX H2AZ1 H2AZ2 H3-3B
HAO1 HAUS8 HDGF HELLS HIF1A HIRIP3 HJURP HMGB1 HMGB2 HMGN2 HMMR HNMT HNRNPA0 HNRNPA1 HNRNPA1L3 HNRNPA2B1 HNRNPAB HNRNPC HNRNPCL1 HNRNPH1 HNRNPK HNRNPL HNRNPM HNRNPR HNRNPUL1
HPSE HRAS HS6ST1 HSD17B10 HSP90AB1 HUNK HYI HYPK ICMT IGFBP6 IL7R ILF2 ILF3 ILK ILKAP IMP4 IMPDH2 INAVA INCENP INSL6 IPO4 IPO5 IQGAP3 ITPK1 ITPR2
ITSN1 JAM2 JPT1 KAZN KDM1A KHDRBS1 KIAA0930 KIF11 KIF15 KIF18B KIF20A KIF22 KIF23 KIF24 KIF4A KIFC1 KNL1 KNSTRN KNTC1 KPNA2 KRT17 LACTB LAMA5 LDHA LDLR
LGALS1 LHFPL6 LIMCH1 LIPC LMNB1 LMNB2 LPIN3 LRIG1 LRR1 LSM4 LYAR LYPD1 LYPD6 MAD2L2 MAP3K14 MAP3K19 MARCKS MB21D2 MBNL1 MCM3 MCM4 MCM5 MCM7 MCM8 MECOM
MED30 MEIS1 MEX3A MICAL3 MITF MKI67 MMD MMP19 MND1 MNS1 MRAS MRPL11 MRPL12 MRPL13 MRPL32 MRPS2 MRTFA MSH5 MT1G MTA2 MTARC2 MTFP1 MTFR2 MTHFD1 MTSS2
MUC6 MUS81 MXD3 MYADM MYB MYBL1 MYBL2 MYCBP MYH16 MYH9 MYLK2 MYO19 NAA10 NAP1L4 NASP NAT10 NAV2 NBEAL1 NCAPD2 NCAPD3 NCAPG NCAPG2 NCAPH NDC1 NDUFS6
NEIL3 NEK2 NEURL1B NF2 NHP2 NID1 NKD2 NMT2 NMU NOC2L NOP14 NOP16 NOP56 NPAS4 NPR2 NR2C2AP NRF1 NRGN NSD2 NT5DC4 NTF3 NUAK2 NUDT1 NUF2 NUP188
NUP85 NUP98 NUSAP1 NXPH2 ODF2 OPN3 OR10A3 OR51L1 OSBPL5 P2RX2 PA2G4 PABPC4 PABPN1 PADI2 PARD3B PARP1 PAWR PAXIP1 PBK PCBP4 PCLAF PCNA PDE7A PDGFB PDGFC
PDGFD PDHA1 PDLIM1 PDSS1 PDZRN4 PER3 PFAS PFKFB1 PFKP PFN1 PGAM4 PGAM5 PGK1 PHB1 PHB2 PHF10 PHF19 PHF8 PIEZO1 PIF1 PIMREG PITRM1 PKM PKMYT1 PKN3
PKP2 PKP4 PLA2G10 PLAAT1 PLAU PLCB3 PLK1 PLK4 PLP2 PM20D2 PMF1-BGLAP PNN POC1A POLA1 POLE POLR1G PORCN POTEF PPAN-P2RY11 PPARD PPIA PPIAP59 PPIF PPM1G PPME1
PPP1CC PPP1R14B PPP2R2D PPP4R1 PPRC1 PQBP1 PRC1 PRDX1 PRELID1 PRKAG2 PRKDC PRMT1 PRMT5 PRPF38B PRPF8 PRR11 PRSS3 PSMA7 PSMC3IP PSMD2 PSMD9 PSRC1 PTCD3 PTDSS1 PTMA
PTPN5 PTPRQ PTTG1 PTTG1IP PUS1 PYGL RAB33B RAB3A RACGAP1 RAD21 RAD54L RAN RANBP1 RANGAP1 RASGRP2 RASSF9 RBBP7 RBM14-RBM4 RBM17 RBM3 RBM8A RBPMS RCC1 RCCD1 REEP4
RNASE3 RNASEH2A RNPS1 RPL10A RPL13A RPL14 RPL15 RPL18 RPL19 RPL21 RPL23A RPL27 RPL27A RPL28 RPL29 RPL3 RPL30 RPL32 RPL35 RPL36 RPL36A RPL37A RPL39 RPL39L RPL41
RPL7A RPL8 RPLP2 RPS14 RPS16 RPS17 RPS18 RPS19 RPS2 RPS20 RPS21 RPS29 RPS3 RPS5 RPS7 RPS8 RPSA RPSA2 RRM1 RRM2 RRP8 RRS1 RSL24D1 RTKN2 RUMY1
RUMY2 RUMY3 RUMY4 RUNX3 RUVBL1 RUVBL2 RYR3 S100A10 S100A2 SACK1D SAP30 SAPCD2 SCCPDH SERBP1 SFPQ SGO1 SH3D19 SHCBP1 SHMT1 SIGLEC1 SKA1 SKA2 SLC25A28 SLC25A3 SLC25A5
SLC2A1 SLC2A8 SLC35F2 SLC38A5 SLC4A8 SLFNL1 SMARCA4 SMC1A SMC3 SMCO1 SMIM29 SMPD4 SMTN SNAPC1 SNRPA SNRPB SNRPF SOX11 SPAG5 SPANXB1 SPC24 SPC25 SPIN4 SPINDOC SRF
SRI SRMS SRRT SRSF1 SRSF2 SRSF3 SRSF4 SSRP1 STARD7 STIL STIP1 STMN1 STRIP2 SULF2 SUN2 SUSD2 SUV39H1 TACC3 TAF4 TAF5 TAGLN2 TCF19 TCOF1 TCP1 TDP1
TEAD4 TERT TFDP1 TGFB1I1 TGIF2 THOP1 TICRR TIMELESS TIPE1 TK1 TKT TLN1 TMEM106C TMEM11 TMEM176B TMEM237 TMEM64 TMPO TMPRSS4 TMSB15C TNN TNPO2 TNRC6C TOMM40 TOP2A
TOPBP1 TPI1 TPX2 TRA2A TRA2B TRAM2 TRAP1 TRIM28 TRIOBP TRIP13 TRMT44 TRMT6 TRMU TROAP TSEN54 TTF2 TUBA1B TUBA1C TUBB TUBB2A TUBB4B TUBB6 TUBGCP4 TUFM TXK
TXNRD2 TYMS UBA52 UBE2C UBE2D2 UBE2I UBE2M UBE2S UBE2T UBIAD1 UBP1 UBR7 UHRF1 UNG UQCRC1 UQCRHL URB1 URB2 URGCP-MRPS24 USP1 USP48 UTP4 VANGL1 VARS1 VCL
VDAC1 VDAC2 VGLL3 VPS72 VSIR WDR1 WDR45B WDR46 WDR5 WDR62 WDR76 WRAP53 XRCC3 YBX1 YWHAQ ZBED4 ZNF207 ZNF367 ZNF692 ZNF853 ZW10 ZWILCH ZWINT ZYX
